# Methyl aminolevulinate (hydrochloride)_A-172

Organism: Homo sapiens
Source: Harmonizome dataset Tahoe Therapeutics Tahoe 100M Perturbation Atlas
Set type: drug perturbation
Association: gene-drug perturbation associations by differential expression of gene following drug perturbation
Measurement: gene expression by RNA-seq

Methyl aminolevulinate (hydrochloride) perturbation in A-172 cell line (Tahoe Therapeutics)

Increased expression (100):
IGFBP3, PODXL, AKAP12, FTH1, BHLHE40, LOXL2, ABCA1, SERPINE1, COL8A1, ADAMTS6, VEGFA, SPARC, COL5A1, COPA, TRIO, CALR, AHNAK, MSI2, SRRM2, DLG1, ZEB1, EEF2, AUTS2, PABPC1, C1D,
ZFP36L1, MBNL2, ADAM9, MYH9, ITGA5, P4HB, EGFR, DIP2C, GOLGA4, COL7A1, ABI3BP, CYLD, CD109, CRIM1, DENND5A, KDM3A, OGA, GOLGA2, APP, AKT3, RAD23B, UBE2H, DKK3, GARS1, IQGAP1,
YWHAG, B2M, INSIG1, CDH13, LRRFIP2, SPIRE1, AHNAK2, TTC3, GULP1, UBAP2L, SLC39A11, ZMIZ1, RNF145, KCNQ5, WAC, ARF4, HELZ, RAB18, SH3RF1, SETD5, ITPR3, UBTD2, EIF2AK3, ZBTB43, EPS8,
AXL, CALU, TANC2, NEDD4, RREB1, RABGEF1, UBE2R2, RHOA, PPP1R15A, PIEZO1, DST, CANX, IGFN1, KDM6A, PDIA3, UBE2E1, NID1, NUP58, BTG1, TPST1, SNX13, KMT2C, HDAC9, P4HA2, CARS1

Decreased expression (100):
GAPDH, MT2A, DCBLD2, HSPA5, TMSB10, STAT1, NDRG1, LOX, PLAT, COL5A2, IFIT3, ITGA2, S100A10, ERRFI1, COL3A1, PARP14, STC1, CD44, RSAD2, CENPF, IRF2BP2, COL1A2, S100A6, IFI16, SCD,
FNDC3B, RHOBTB3, SVIL, MARCKS, SQSTM1, SEPTIN7, MT1X, RPS2, CALM2, LMNA, EIF2AK2, RPS24, FSTL1, NFKBIZ, RPS8, ASPM, TRIM56, ASPH, SMYD3, ARL6IP1, RPL28, SLC25A37, CD99, FBXL7, NUCKS1,
PLAUR, RPLP1, EFNA5, IL6ST, DDX60L, IFIH1, TEAD1, ATRX, HNRNPA2B1, RPL23, CSTB, RPL37A, MPZL1, S100A4, LDHA, CALM1, IFITM3, ZNF207, SDC4, MDM2, PKM, ITGB1, HLA-C, TDRD7, TAX1BP1,
RPL12, RPL34, YWHAZ, HSP90AA1, GNB4, IFITM1, TAGLN2, SPATS2L, PLSCR1, TPT1, SIPA1L3, LGALS1, RNF213, RIGI, ACTG1, RPL36, RPL9, SP3, PRELID2, OSMR, WSB1, MX2, RPL38, KLF6, RPL32
